# Trifluridine_COLO 205

Organism: Homo sapiens
Source: Harmonizome dataset Tahoe Therapeutics Tahoe 100M Perturbation Atlas
Set type: drug perturbation
Association: gene-drug perturbation associations by differential expression of gene following drug perturbation
Measurement: gene expression by RNA-seq

Trifluridine perturbation in COLO 205 cell line (Tahoe Therapeutics)

Increased expression (100):
LMO7 MACC1 LCN2 B2M MYO1E ANXA2 SLC12A2 SPTBN1 C6orf132 CXCL8 IFI6 EPS8 AREG STAT1 EFNB2 SPATS2L RUNX1 KLF6 NEBL PERP TJP1 SIPA1L2 EREG CLDN4 CTNNB1
SQSTM1 HSP90B1 TXNRD1 TNFAIP3 SERPINB1 KLF5 ENO1 NFKBIZ DSPP ZFP36L1 VMP1 EIF4G2 NFAT5 B4GALT5 SOX9 MX2 FTL ARHGAP5 TNFRSF21 CYP3A5 PTBP3 ARGLU1 IFNGR1 FNDC3A MAN1A1
ZNF292 DUSP16 ST14 FZR1 HKDC1 YWHAZ IFI27 PRSS3 USP54 PLAUR FTH1 LIMA1 GPRC5A CREB3L2 NEDD9 ARL6IP1 LDHA ITGA6 CPEB4 ATP1B1 KLF3 B3GNT5 BCL2L1 HLA-A SLK
RPS3 DST MICAL2 NFKBIA SAMD9 LURAP1L TES NFKB1 MYC ETV6 YBX3 ERRFI1 SDCBP2 IRS2 ANKRD12 EHF FHIP1A TACSTD2 SNTB1 ITGB8 LAMC2 NTN4 MEIS2 FAT1 BLZF1

Decreased expression (100):
LYZ EPSTI1 N4BP2L2 CHST11 ZMYND8 RPL35A GAPDH GMDS RABGAP1L PTMA HCN1 RAD51B NPSR1 BTBD9 IGFBP3 XAF1 PRKCA STS PLA2G2A RPL34 RIGI PABPC1 INTS6 DDX60L STAT3
MAML2 ACTG1 TM4SF1 TRIO SCD TXNIP ASH1L ZNF609 HLA-B PARP4 SSH2 TNS4 PLSCR2 MAP7 PATJ P4HB ATXN1 ABCA1 DSCAML1 EPHB2 EGLN3 NF1 DDX60 ZCCHC7 UBC
PTK2 ASPH PLSCR1 ANKRD10 SP100 DENND1A RPS6 RERE TSHZ2 TAF15 CTNNA1 KDM4C POU2F2 CBFA2T2 MX1 NT5C3A ARL4C SORBS1 MED13L ACSL4 FNDC3B TAOK3 APOL6 CANX PMP22
DDX17 EIF1 NUFIP2 NKD1 CUX1 VTI1A PHF20 IFIT3 HSPH1 POLR2A MPHOSPH8 PHF3 TBC1D22A UBE2R2 GNPDA1 GOSR2 CYRIB EXT1 MAP3K5 GRIN2B NUMB PTGR1 NCOR1 AFF1 TAS2R14
